Thrombocytopenia C0040034 mouse GSE2527 sample 253
Mus musculus, Enrichr library Disease Perturbations from GEO

Study: GSE2527
Set type: genes differentially expressed in disease samples or models against controls
Resource: http://www.ncbi.nlm.nih.gov/geo/

Up-regulated or higher (226):
Rpl34, Uba52, Rpl12, Gm8225, Rbbp7, Rps8, Rplp1, Rplp2, Cox7a2l, Hprt1, Rps26, Rpl11, Cd52, Ppia, Rpl31-ps12, Rpl17-ps10, Ahi1, Rps10, Eef1g, Nap1l1, Rpl17-ps9, Kctd12, Pdcd4, Rps2, Eef1b2,
C1galt1, Slc18a2, Ubb-ps, Rps27l, Rpl10, Larp1, Ifi27, Rack1, Rbpj, LOC100503055, Cdkn1a, Bnip3, Gm5805, Snrpb, Lat, Fau, Rps15, Tomm20, Rpl6, Impdh2, Tspan4, Eef2, Ninj1, Lmo2, Rasgef1b,
Rpl36, Rpl35a, Hnrnpa0, LOC100503721, Nedd4, H2ac23, Hmgn2-ps1, Rps14, Iars1, Atf5, Rps25, Rps21, Rpl31-ps17, Snrpg, Pabpn1, Apoe, Ebi3, Rpl23, Rps3a1, Neat1, LOC100504949, Rpsa, Lilrb4a, Eif3d, 2410006H16Rik,
Gbp10, E430024C06RIK, 9030425L15Rik, Cracdl, Gm10709, Fat1, Eif4a1, Rps27rt, Rpl9, Rpl32, Rpl36a, Rpl13, LOC100048552, Rpl7, Apex1, Nars1, Rpl18, Nop10, Gm5643, Mif, Pgk1, Cap1, Phgdh, Rpl27a, Rps6-ps4,
Rpl7a, Lars1, Gm12508, Idh3g, Srrm2, Slc25a11, Zfp422, Stard10, Snhg8, Csgalnact2, Hspa1b, Npm1, Rpl28, Vps33b, Rpl37rt, Lrrc8b, Rpl15, Eif4b, Eif3f, Mthfd2, Etfb, Polr1d, Rps3, Sars1, Crlf3,
Calm2, Rpn1, Hmgb3, Hspd1, Rpl38, Gapdh, Rps27a, Rheb, Rps11, Prkg1, Atp5f1a, Srm, Alox5, Rpl27, Rpl13a, Rps16-ps2, Mt1, Pgam1, Supt16, Rps23, Rps29, Rpl3, Psat1, Gm10268, Eif5a,
Itga2b, Rgs1, Rps28, Rpl4, Tgm2, Megf10, Rnf145, Gm10269, Rpl5, Anp32b, Gata2, Ubald2, Gm10335, Slco2b1, Cited2, Rpl26, Rpl37a, Mycn, Sord, Rps18-ps6, Rps9, Gpi1, Rpl8, Rpl19, Rps5,
LOC630855, Rps17, LOC100044627, Ranbp1, Ero1a, Pabpc4, Eif3e, Mt2, Rcc2, Pebp1, Rpl22, Eef1a1, Srsf6, Eif3c, Angpt1, Asns, Cks1b, Rps7, Spns2, Rpl14, Cnbp, Rpl23a, Plcg2, Mtmr9, Naca,
Cbfb, Gcsam, Rilpl2, Set, Rplp0, Rpl35, Gm16374, Cct2, Cdk2ap1, Slco4a1, Rpl18a, Fut8, Nop56, Tcp1, Eno1b, Rps24, Gm4076, AU020206, Rpl10a, Casp2, Ptma, Macroh2a1, Abcg2, C1qbp, Gm12191,
Gm16409

Down-regulated or lower (374):
2610528J11Rik, Abhd16a, Abracl, Acadm, Ackr1, Actg1, Actn1, Actn4, Actr3, Adgre1, Adipor1, AI447881, AI661384, Aldh9a1, Alox12, Alox5ap, Amd1, Ankrd28, Anxa1, Anxa5, Ap2m1, Ap2s1, Arhgdia, Arpc1b, Arpc4,
Arrb1, Asap1, Atosb, Atox1, Atp6v0c, Atp6v0d1, Atp6v1a, B2m, B4galt1, BC031181, BC094435, BC100530, Blvrb, Btk, Bud31, C3ar1, Calm1, Calr, Capn2, Capn3, Capns1, Capza2, Capzb, Casp4, Cavin2,
Ccl6, Ccl9, Cd151, Cd28, Cd44, Cd68, Cd84, Cdkn2d, Cept1, Cfl1, Chst12, Ckb, Clcn3, Clec4d, Clic4, Clu, Cmas, Cndp2, Cnn2, Cnppd1, Cnst, Col18a1, Coro1a, Coro1b, Cpeb4,
Creg1, Csf1r, Csf2rb, Csf2rb2, Cst3, Ctla2a, Ctla2b, Ctnna1, Ctsb, Ctsd, Ctss, Ctsz, Cyb5a, Cyba, Cyfip1, Daam1, Dad1, Dbi, Dctn2, Ddt, Derl1, Dmac1, Dnajb11, Dnajb2, Dnajb4,
Dnajb9, Dstn, Dusp1, Dusp14, Ebp, Ecm1, Edem1, Efhd2, Ehd1, Ehd4, Epor, F5, Fabp5, Fam43a, Fam78a, Fbxo2, Fdps, Fermt3, Fhod1, Fkbp1a, Flna, Fos, Fxyd5, Gabarap, Gadd45a,
Galnt2, Gas2l1, Gata1, Gbp2, Gclm, Gcnt1, Get3, Ghitm, Glmp, Glul, GM3601, Gm8894, Gnaz, Gp1ba, Gp1bb, Gp5, Gp6, Gp9, Gpnmb, Gpx1, Gpx4, Gramd1c, Grn, Gsn, Gsta1,
Gsta2, Gstt1, Gvin1, Gypc, H2-L, H2bc13, H2bc4, Hacd1, Hacd4, Hba-a2, Hbb-y, Hexa, Hjv, Hk1, Hmgcs1, Hps4, Hsdl1, Hsp90b1, Hspa5, Hsph1, Hycc1, Dap, Idh1, Idi1, Ifi211,
Ifi47, Ifit1, Ifitm3, Igtp, Ilk, Inafm2, Irgm1, Irgm2, Isg20, Itgal, Itgb2, Itgb3, Kcnk6, Mpp1, Lamp2, Lgals1, Lgals3, Lgals3bp, Lgals9, Lgalsl, Lgmn, Lipa, Lmna, Lpl, Ly6a,
Lyz1, Lyz2, Man1a, Manf, Max, Mest, Mff, Mfge8, Mkrn1, Mmd, Mmrn1, Mob3a, Mpeg1, Mrtfa, Msrb1, Psap, Mtmr14, Myh9, Myl6, Myl9, Naga, Nck2, Nckap1, Ncoa4-ps, Ndrg1,
Nfe2, Nfkbia, Nherf1, Nomo1, Npc2, Nptn, Npy, Tec, Nucb1, Nudt3, Optn, Ormdl3, Otud7b, P2rx1, P2ry1, P4hb, Pafah2, Parvb, Pdcd10, Pdia3, Pdia6, Pecam1, Pepd, Pet100, Pim1,
Plaat3, Plekho2, Plin2, Pnp, Pnp2, Pomp, Ppbp, Ppib, Ppif, Ppp1ca, Prdx5, Prdx6, Prkab1, Pros1, Prr13, Psmd6, Ptgir, Ptgs1, Ptp4a2, Ptpn1, Pttg1ip, Rab5c, Rabac1, Rasa3, Rasgrp2,
Rbpms2, Reep5, Reln, Rexo2, Rgs10, Rhob, Rhog, Rida, Riok3, Rnf11, Rnf115, Zfp36, Rnf19b, Rnh1, Rpia, Rsad2, Rtn3, S100a10, S100a11, S100a8, S100a9, Samd14, Samhd1, Sat1, Scamp2,
Sdf2l1, Sec11c, Sec61g, Selenok, Selenop, Serpinb6a, Serpine2, Spp1, Sh3bgrl2, Shisa5, Slamf1, Slc14a1, Slc22a23, Gda, Slc30a1, Slc6a4, Smdt1, Smim3, Smox, Snap23, Snca, Spry1, Srgn, Srxn1, Stat1,
Ston2, Stx11, Stx7, Taldo1, Tapbp, Tbxas1, Tent5c, Tesc, Thbs1, Timp3, Tmbim6, Tmcc2, Tmem14c, Tmem208, Tmem40, Tmx1, Tnfsf14, Lcp1, Tpm4, Trappc2, Treml1, Trim30a, Tsc22d1, Tspo, Tstd3,
Tuba1a, Tuba4a, Tuba8, Tubb1, Tubb2a, Tyrobp, Uba7, Ubash3b, Ube2o, Ube2v1, Unc119, Usp18, Vasp, Vcp, Vim, Vmp1, Vwf, Wdr1, Wipf1, Xpnpep1, Yif1b, Ywhah, Zwint, Zyx
